Gene set: CPC009 PC3 24H-BRD-K36354764-10.0
Species: Homo sapiens
Database: Enrichr library LINCS L1000 Chem Pert
Set type: genes differentially expressed after treatment with a drug or compound
Resource: https://clue.io/

Up-regulated or higher (62):
- PCCB (propionyl-CoA carboxylase subunit beta)
- GDI2 (GDP dissociation inhibitor 2)
- SNCA (synuclein alpha)
- RBM15B (RNA binding motif protein 15B)
- SZRD1 (SUZ RNA binding domain containing 1)
- XPNPEP1 (X-prolyl aminopeptidase 1)
- AURKB (aurora kinase B)
- DDX18 (DEAD-box helicase 18)
- PLXDC1 (plexin domain containing 1)
- ATP1A1 (ATPase Na+/K+ transporting subunit alpha 1)
- LST1 (leukocyte specific transcript 1)
- ALDOB (aldolase, fructose-bisphosphate B)
- CLCC1 (chloride channel CLIC like 1)
- KIF2C (kinesin family member 2C)
- CASKIN2 (CASK interacting protein 2)
- ERLIN1 (ER lipid raft associated 1)
- CD81 (CD81 molecule)
- CDHR1 (cadherin related family member 1)
- ABCA1 (ATP binding cassette subfamily A member 1)
- C2CD5 (C2 calcium dependent domain containing 5)
- APOE (apolipoprotein E)
- GUCY1B1 (guanylate cyclase 1 soluble subunit beta 1)
- CRLF2 (cytokine receptor like factor 2)
- AMZ2 (archaelysin family metallopeptidase 2)
- CYP2W1 (cytochrome P450 family 2 subfamily W member 1)
- CORIN (corin, serine peptidase)
- ANKRD12 (ankyrin repeat domain 12)
- AZGP1P1 (AZGP1 pseudogene 1)
- RASGRP2 (RAS guanyl releasing protein 2)
- EP300 (EP300 lysine acetyltransferase)
- COL1A2 (collagen type I alpha 2 chain)
- SYNGR3 (synaptogyrin 3)
- JUN (Jun proto-oncogene, AP-1 transcription factor subunit)
- GRID2 (glutamate ionotropic receptor delta type subunit 2)
- TMEM258 (transmembrane protein 258)
- ATOSB (atos homolog B)
- PLXNA1 (plexin A1)
- PTK2B (protein tyrosine kinase 2 beta)
- PRKAG2 (protein kinase AMP-activated non-catalytic subunit gamma 2)
- HOMER2 (homer scaffold protein 2)
- ARID1A (AT-rich interaction domain 1A)
- PCDH7 (protocadherin 7)
- BBS4 (Bardet-Biedl syndrome 4)
- ADCY2 (adenylate cyclase 2)
- KRT5 (keratin 5)
- CCL25 (C-C motif chemokine ligand 25)
- ERG (ETS transcription factor ERG)
- CROCC (ciliary rootlet coiled-coil, rootletin)
- CGGBP1 (CGG triplet repeat binding protein 1)
- LILRB3 (leukocyte immunoglobulin like receptor B3)
- BAX (BCL2 associated X, apoptosis regulator)
- CDKN2D (cyclin dependent kinase inhibitor 2D)
- CLN3 (CLN3 lysosomal/endosomal transmembrane protein, battenin)
- CBLL1 (Cbl proto-oncogene like 1)
- SMNDC1 (survival motor neuron domain containing 1)
- SMC1A (structural maintenance of chromosomes 1A)
- ATP6V1E1 (ATPase H+ transporting V1 subunit E1)
- ERAP1 (endoplasmic reticulum aminopeptidase 1)
- CRBN (cereblon)
- ADH5 (alcohol dehydrogenase 5 (class III), chi polypeptide)
- ATP5PD (ATP synthase peripheral stalk subunit d)
- BEND5 (BEN domain containing 5)

Down-regulated or lower (45):
- AFF1 (ALF transcription elongation factor 1)
- AKTIP (AKT interacting protein)
- ALDOA (aldolase, fructose-bisphosphate A)
- ATF1 (activating transcription factor 1)
- AURKA (aurora kinase A)
- BCAR3 (BCAR3 adaptor protein, NSP family member)
- CALHM2 (calcium homeostasis modulator family member 2)
- CAPRIN1 (cell cycle associated protein 1)
- CES3 (carboxylesterase 3)
- CLEC1B (C-type lectin domain family 1 member B)
- CNOT4 (CCR4-NOT transcription complex subunit 4)
- COPS7B (COP9 signalosome subunit 7B)
- COX5B (cytochrome c oxidase subunit 5B)
- DTX2 (deltex E3 ubiquitin ligase 2)
- DUSP3 (dual specificity phosphatase 3)
- EIF4EBP1 (eukaryotic translation initiation factor 4E binding protein 1)
- EPRS1 (glutamyl-prolyl-tRNA synthetase 1)
- FLJ11292
- GABBR1 (gamma-aminobutyric acid type B receptor subunit 1)
- GJD2 (gap junction protein delta 2)
- GPR161 (G protein-coupled receptor 161)
- IARS2 (isoleucyl-tRNA synthetase 2, mitochondrial)
- ID4 (inhibitor of DNA binding 4)
- IDH3A (isocitrate dehydrogenase (NAD(+)) 3 catalytic subunit alpha)
- KRT31 (keratin 31)
- LINC01565 (long independently transcribed non-coding RNA 1565)
- LSR (lipolysis stimulated lipoprotein receptor)
- MAPKAPK2 (MAPK activated protein kinase 2)
- MPP3 (MAGUK p55 scaffold protein 3)
- MTCL1 (microtubule crosslinking factor 1)
- MYL9 (myosin light chain 9)
- NUS1P3 (NUS1 pseudogene 3)
- P2RY14 (purinergic receptor P2Y14)
- P2RY2 (purinergic receptor P2Y2)
- PPFIBP2 (PPFIB scaffold protein 2)
- PPIA (peptidylprolyl isomerase A)
- RAB27A (RAB27A, member RAS oncogene family)
- RADX (RPA1 related single stranded DNA binding protein, X-linked)
- RECK (reversion inducing cysteine rich protein with kazal motifs)
- SNX11 (sorting nexin 11)
- SPAG7 (sperm associated antigen 7)
- TRAPPC6A (trafficking protein particle complex subunit 6A)
- TRIM2 (tripartite motif containing 2)
- YRDC (yrdC N6-threonylcarbamoyltransferase domain containing)
- ZNF83 (zinc finger protein 83)
